Organism: Mus musculus
Source: Enrichr library RNAseq Automatic GEO Signatures Mouse
Set type: genes differentially expressed between conditions of a GEO RNA-seq study

Up-regulated or higher (248):
4930579F01Rik, A2m, AA415398, AA623943, Aard, Abcb5, Abcg3, AC123873.1, AC133095.1, AC133095.2, AC133103.1, AC140325.3, AC140325.4, AC140365.1, AC163611.1, AC244694.1, Acan, AF067061, AF067063, Ak4, Alyreffm13, Alyreffm14, Alyreffm15, Alyreffm16, Alyreffm17,
Alyreffm2, Alyreffm3, Alyreffm4, Ankrd22, Arg2, Arhgef26, Arih2, Arsk, AU015228, BC061212, BC080695, BC147527, Bex6, Cacna1s, Calcoco2, Calhm3, Cdc5lrt5, Cdc5lrt6, Cebpa, Clec10a, Clp1, Col13a1, Csrnp2, CT868723.1, Cwc22,
Cwc22rt1, Cwc22rt2, Cwc22rt4, Cwc22rt5, Cwc22rt6, Cwc22rt7, Dazl, Dcdc2c, Ddr2, Defb25, Dhtkd1, Dppa2, Dux, DUXF1, Duxf2, Duxf3, Duxf4, Eif1ad11, Eif1ad13, Eif1ad14, Eif1ad15, Eif1ad16, Eif1ad18, Eif1ad19, Eif1ad3,
Eif1ad6, Eif1ad7, Eif1ad8, Eif4a3l1, Eif4a3l2, Epm2a, Ercc4, Fam151a, Fam90a1a, Fbxo15, Gabarapl2, Gabra1, Glrx2, Gm10220, Gm10653, GM11237, Gm11543, Gm11546, Gm11620, Gm11784, Gm12183, Gm12475, Gm12790, Gm13034, Gm13057,
Gm13135, Gm13360, Gm14385, Gm14895, Gm15455, Gm16332, Gm17895, Gm2042, Gm21037, Gm21149, GM21293, Gm21358, Gm21542, Gm42714, Gm4782, Gm4971, Gm4982, Gm5053, Gm5114, Gm5117, Gm5541, Gm5576, Gm5590, Gm5660, Gm5699,
Gm5939, Gm5989, Gm6189, Gm7104, Gm7627, Gm7663, Gm7957, Gm7961, Gm8038, Gm8711, Gm9113, Gm9245, Gm9343, Gm9458, Guca1a, Hddc3, Ighv3-3, Inpp4b, Kat2b-ps, Kdm4dl, Lgals4, Lmx1a, Lonrf3, Marveld1, Mgll,
Mplkipl1, Mreg, Msantd5f3, Msantd5f6, Msantd5f9, Myof, Naalad2, Nfam1, Obox4-ps12, Or2q1, Or4d10c, Or6c217, Or8b35, Os9, P4ha2, Papss1, Pgcka1, Pramel11, Pramel16, Pramel17, Pramel19, Pramel24, Pramel28, Pramel31, Pramel36,
Pramel3c, Pramel41, Pramel50, Pramel52-ps, Pramel53, Pramel54, Pramel56, Pramel6, Pramel60, Pramel7, Prkch, Prkcq, Psg16, Ric3, RP23-413O13.1, RP24-152F23.1, RP24-351P7.8, RP24-370L8.4, RP24-560O24.2, Rpia, Rxra, Scamp1, Serpinb1c, Slc25a20, Slc34a2,
Slc9a9, Sp110, Sp110-ps1, Speer4e1, Spesp1, Spopfm1, Spz1, Stk31, Stk32c, Tbc1d12, Tcstv1a, Tcstv1b, Tcstv2b, Tcstv2c, Tcstv6a, Tdpoz1, Tdpoz3, Tdpoz4, Tdpoz5, Tdpoz7, Tdpoz9, Thnsl2, Tmc5, Tmem212, Tmem72,
Tmem92, Tnfrsf22, Traf1, Trim43a, Trim75, Tsen2, Uap1, Usp17la, Usp17lb, Usp17lc, Usp17le, Usp26, Vmn2r52, Vmn2r94, Zfp352, Zfp353-ps, Zfp560, Zscan4a, Zscan4c, Zscan4d, Zscan4e, Zscan4f, Zswim2

Down-regulated or lower (250):
Nfx1, Adam19, Ciz1, Surf2, Trh, Casp2, Bri3bp, Traf4, Ssbp3, Spats2, H2bc26, Bcar1, Stat3, Jmjd1c, Lsr, Pde1b, Usp25, Lzts2, Rab31, Tbc1d9, Kirrel2, Hip1, Etv4, Slc3a2, Rai14,
Tfe3, Lpp, Bmerb1, Fam3c, Jmjd6, Dido1, Epha1, Tcf15, S1pr2, H2ac25, Lmln, Igsf9, Ccdc137, Cldn7, Map4k3, Suv39h2, Sema6a, Maz, Cd109, Zfp280c, Niban2, Rragb, Otx2, Dtx3l, Zfp62,
Mycn, Ddr1, Dusp6, Kat5, Zfp7, Mcf2l, Pcdh1, Spred1, Usf2, Ctbp2, Mpzl2, Erdr1x, Lefty2, Frem2, Vps72, Gadd45a, Utrn, Gbx2, Tor3a, Nes, Ldlrad3, Frmd4b, Epha2, Trmt112, Zfp180,
Stoml1, Pde7a, Bhlhe40, Sox11, G2e3, Chd9, Pim2, Arhgap45, Rlim, Pax6, Fhip2a, Fkbp10, Cyb5r1, Foxh1, Crip2, Sall2, Maco1, Pgap6, Arid2, Irf2bp2, Zmynd8, AC152063.15, Smagp, Pidd1, Cd59b,
Rhoc, Trim2, Msl1, Cdk2ap1, Gramd1a, Ccnd2, Pola2, Agtrap, B3gnt7, Sema3e, Mapk4, Slc39a14, Mapk12, Utp14a, Ccdc102a, Adgrl2, Ppp4r1, Cyria, Fzd7, Dtx4, Vcan, Gja1, Abcc1, Mta3, Gsr,
Atp13a1, Abcg2, Kcnh8, Rhbdf1, Chd7, Mrps18b, Shfl, BC005561, Cipc, Hunk, Akt1, Znrd2, Tex21, Lypla2, Ifi30, Prelid3a, Setd7, Naprt, Irak3, Sort1, H2bc27, Atp10a, Syne4, Socs2, Syce2,
L1td1, Sox21, Dgka, Kras, Lemd1, Adarb2, Wiz, 2610021A01Rik, Skil, Kif1a, Gdf3, Marcks, Zfp266, Dnmt3b, Lad1, Bcl11a, Rps26, Zfp326, Gar1, Pxdn, Plekha1, 2610528J11Rik, Pdk1, Lpar2, Lgr4,
Plekhg2, Bcl2l11, Plch1, Cacng7, Sox4, Tfap4, Tnrc6a, Dtna, Mif, Lrfn4, Dffb, Lin28b, F2rl1, Enpp3, Nrp2, Hmga1b, Med14, Setbp1, Anp32a, Gna14, Lrrc8b, Gid8, Ifitm1, Zdbf2, Junb,
Nectin2, Prkab1, Dapk1, Wsb2, Rragd, Esrp1, Mrps18a, Lef1, Zfp532, Capn2, Xndc1, Smarca1, Uri1, Adam23, Pkp2, Ahnak2, Esrp2, Cdk6, Hdgf, Zswim8, Igf2bp3, Dbn1, Ccdc7b, Six4, Aasdh,
Zfp608, Tmem63a, Sulf1, Zfp146, Slc7a7, Scarb2, Ino80e, Dclre1a, Pcbp4, Iffo2, Tfdp1, Zfp738, Plp2, Rigi, Arhgef28, Foxp1, Myb, Il17rd, Zbtb8a, Ndor1, Slc16a2, Grhl2, Afdn, Ccdc88c, Slc44a2

Gene list: Decompaction Coupled Muervl Retrovirus GSE75751 2
Study: GSE75751
